# Genes Changed In HD Vs Control iPSCs After 60 D Of Differentiation GSE109534

Organism: Mus musculus
Source: Enrichr library HDSigDB Mouse 2021
Set type: gene signatures collected for Huntington's disease research
Resource: https://www.hdinhd.org/

Genes (362):
Ttc9c, Lhx6, Olfml2a, Gstm2, Kif26b, Slc7a2, Igfbp7, Manf, Atp9a, Rasgrf2, Klf16, Xkr4, Pi15, Tff3, Pik3r1, Gpc3, Oser1, A2m, Gabrb2, Ddx47, Wdr46, Galnt10, Tigar, Rab33a, Emp1,
Scn9a, Dusp6, Fkrp, Fzd8, Nde1, Slc24a1, Polr1h, Cdk2ap2, Nkx6-1, Samd5, Papss2, Ngdn, Prelid1, Vgll3, Dph2, Adamts16, Rpl36a, Scn1a, Cd82, Pcdh15, Pno1, Acta2, Rsl1d1, Gask1b, Fsip2,
Rph3a, Pou3f1, Nbl1, Prkacb, Rbms3, Siah2, Pacrgl, Lrrc10b, Lancl3, Alg10, Selenok, Sf3a1, Aff2, Pcdha6, Pcdha2, Ccdc163, Adamts5, Pcdha3, Atf4, Hs6st3, Plekhg2, Kcnma1, Lox, H2bc18, Dcc,
Scube3, Ildr2, Rcn1, Col9a1, Nubp2, Eef2kmt, Irs4, Nkain2, Calb1, Limk1, Shh, Sema3c, Tssc4, Lrp2, Nxt1, Dtx3l, Fdft1, Nipal2, Adamts12, Tfpi2, Unc5d, Ppp1r1c, Sv2c, Ppl, Pcdha8,
Bnip1, Efnb1, Parp14, Dop1b, Micall1, Pnp, Serpinf2, Zmat3, Steap3, Fam135b, Dgkg, Znrd2, Gstm5, Gstm4, Nacc2, Impdh2, Wfdc1, Ppp1r15a, Serpine1, Nr1d1, Col14a1, Cdh6, Tmem65, Stk17b, Scnm1,
Fli1, Ddit3, Parp9, F5, Rab3d, Anapc10, St8sia4, Fkbp4, Wdr45b, Phactr2, Ccdc85a, Cebpa, Spon1, Brs3, Foxd4, Ets1, Prlhr, Polr2c, Luzp2, Chst9, Cxcr5, Plagl1, Inppl1, Ccdc92, Acer3,
Sox14, Tex9, Ttc6, Alcam, St6galnac3, Lgr5, Fam72a, Tomm40, Cyp1b1, Tfpi, Cnbp, Cdh1, Tshz3, Fut1, Slit2, Pcdha7, Pole3, Cd109, Tcp1, Col12a1, Tmod2, Pim1, Sp5, Slco5a1, Nkd1,
Pkib, Yrdc, Pigz, Adarb2, Atp8a2, Ccdc9, Pcdh20, Pcdha1, Mast4, Klhl13, Wnt8b, Mpc1, Aknad1, Ap1s3, Trmt112, Dsp, Habp4, Ogfrl1, Prpf3, Rps19bp1, Insyn2a, Dchs2, Banf1, Tle2, Mxra8,
Rbms1, Pcdhb22, F3, Myom1, Inpp5d, Kcnc2, Scn2a, Myl9, Vxn, Pappa, Fst, Pamr1, Hgsnat, Fzd5, Rsl24d1, Foxa1, Dnai3, Igfbp3, Inka2, Asic4, Mrps22, Sertm1, Serpinb9h, Itpripl2, Sohlh2,
Syf2, Bud31, Lif, Nkx6-2, Tln2, Pfdn6, Lgi2, Itga1, Col23a1, Fgfr3, Zfhx2, Rpl39l, Adam12, Rps13, Col25a1, Calcrl, Tfb2m, Ctso, Rp9, Pcsk2, Slc22a15, Slc16a12, Hhip, Eif1, Mcf2l,
Frem2, Arhgap18, Skida1, H2bc6, Nkx2-1, Smoc2, Nudt9, H2aj, Ccnd1, Irak1, Pla2r1, Kcnip4, Foxp2, Cd36, Itih5, Pon2, Dkk2, Ttll9, Ang6, Mcf2, Nfic, Fosl1, Il13ra1, Negr1, Cks2,
Sim2, Mmrn1, Piezo2, Arhgap24, Rrm2b, Tef, Cmtm5, Dach2, Gsx1, Eola1, Dhrs2, Myof, Tenm2, Emb, Iqsec3, Khdrbs3, Ccna1, Nxph1, Frzb, Mims2, C2cd2, Gstm7, Enpp2, Thbs1, Ank3,
Ntn1, Dusp5, Slc3a2, Hmgb2, Smtn, Cflar, Fas, Rpl36al, Elk1, Nek2, Ptchd4, Snhg9, Pla2g3, Dbp, Kdr, Stim1, Clk3, Srgap3, Gad1, Ppihl, Pip4p1, Dipk2a, Amigo2, Sh3d19, Rcn3,
Iapp, Nova1, St18, Thsd7b, Lhx4, Cav2, Sulf1, Ahsa1, Tfeb, Tacr1, Sytl5, Ptger3, Ednrb, Cacng8, Epha2, Zfand2a, Pim3, Exosc5, Pole4, Zic3, Pde4d, Kif2c, Dram1, Fgf14, Pcdh19,
Emg1, Drd2, Corin, Rela, Chac1, Trpc5, Parp8, Tex14, Entpd3, Cd70, Atf5, Nalcn

Study: GSE109534
